Organism: Homo sapiens
Source: Harmonizome dataset Tahoe Therapeutics Tahoe 100M Perturbation Atlas
Set type: drug perturbation
Association: gene-drug perturbation associations by differential expression of gene following drug perturbation
Measurement: gene expression by RNA-seq

Increased expression (100):
LMO7, TIPARP, AHNAK, LOC102724023, SMAD3, DST, NFE2L2, PDZD8, NTN4, PLK2, ACTG1, FAT1, ANXA11, TNFRSF21, ADGRF1, ARHGAP42, PELI1, CYP1B1, MYOF, ROCK2, IGF2BP2, EREG, NCEH1, DPP4, ARHGAP29,
HSP90AB1, RPL3, POTEF, HSPA8, EEF2, SPTBN1, ARHGEF12, HIVEP2, NEDD4L, WWC1, PPP1R15A, MYH9, EIF4G2, PDLIM5, KRT18, SLC12A2, MYO5B, AXIN2, PPARG, OSBPL10, HNRNPA1, MAN1A1, SORL1, TMEM123, ETV6,
YAP1, HSP90AA1, UTRN, AFDN, MYADM, MACC1, UGCG, HSD17B2, NPM1, GOLM1, KLF5, SERPINA1, AFF1, CAB39, RHPN2, PCBP2, VAPA, ARHGAP23, FOXO1, ADGRG6, NPEPPS, MYZAP, NFE2L1, LCOR, PGCKA1,
SHROOM3, LSM14A, EIF4B, TLE4, CLIC5, ATP9A, KRT17, MACF1, LATS2, FOXP1, CLMN, PRAG1, SYNJ2, EFR3A, SYNE2, PPP1CB, ARHGAP17, EIF4A1, SFPQ, CCNYL1, SIK3, ARRDC4, SLTM, EXPH5, TGFA

Decreased expression (100):
- NDRG1 (N-myc downstream regulated 1)
- TPT1 (tumor protein, translationally-controlled 1)
- PTMA (prothymosin alpha)
- GAPDH (glyceraldehyde-3-phosphate dehydrogenase)
- HSPA5 (heat shock protein family A (Hsp70) member 5)
- MYH14 (myosin heavy chain 14)
- SLC45A4 (solute carrier family 45 member 4)
- CD55 (CD55 molecule (Cromer blood group))
- TMSB10 (thymosin beta 10)
- FTL (ferritin light chain)
- EGR1 (early growth response 1)
- RPS6 (ribosomal protein S6)
- ANXA2 (annexin A2)
- HSP90B1 (heat shock protein 90 beta family member 1)
- LAMA4 (laminin subunit alpha 4)
- INTS6 (integrator complex subunit 6)
- RPL35A (ribosomal protein L35a)
- RPS24 (ribosomal protein S24)
- RPS12 (ribosomal protein S12)
- RPLP1 (ribosomal protein lateral stalk subunit P1)
- FRY (FRY microtubule binding protein)
- RPS3 (ribosomal protein S3)
- AGAP1 (ArfGAP with GTPase domain, ankyrin repeat and PH domain 1)
- RPLP2 (ribosomal protein lateral stalk subunit P2)
- GMDS (GDP-mannose 4,6-dehydratase)
- FNDC3B (fibronectin type III domain containing 3B)
- SQSTM1 (sequestosome 1)
- AGR2 (anterior gradient 2, protein disulphide isomerase family member)
- RPL37A (ribosomal protein L37a)
- RPS8 (ribosomal protein S8)
- RPS27A (ribosomal protein S27a)
- PTK2 (protein tyrosine kinase 2)
- RPS13 (ribosomal protein S13)
- RPS19 (ribosomal protein S19)
- SAMD12 (sterile alpha motif domain containing 12)
- RPL34 (ribosomal protein L34)
- CYP3A5 (cytochrome P450 family 3 subfamily A member 5)
- RPS25 (ribosomal protein S25)
- RPL9 (ribosomal protein L9)
- ACTN4 (actinin alpha 4)
- SLC38A2 (solute carrier family 38 member 2)
- ZBTB20 (zinc finger and BTB domain containing 20)
- KRT20 (keratin 20)
- TNFRSF10B (TNF receptor superfamily member 10b)
- HNRNPA2B1 (heterogeneous nuclear ribonucleoprotein A2/B1)
- RPL11 (ribosomal protein L11)
- ZFAND3 (zinc finger AN1-type containing 3)
- MAML3 (mastermind like transcriptional coactivator 3)
- SCD (stearoyl-CoA desaturase)
- RPS16 (ribosomal protein S16)
- RPL31 (ribosomal protein L31)
- GNAS (GNAS complex locus)
- LYZ (lysozyme)
- RPL13A (ribosomal protein L13a)
- MCL1 (MCL1 apoptosis regulator, BCL2 family member)
- B2M (beta-2-microglobulin)
- RPS23 (ribosomal protein S23)
- RPL12 (ribosomal protein L12)
- FOXO3 (forkhead box O3)
- GARS1 (glycyl-tRNA synthetase 1)
- RPS17 (ribosomal protein S17)
- GCNT3 (glucosaminyl (N-acetyl) transferase 3, mucin type)
- HM13 (histocompatibility minor 13)
- RAB1A (RAB1A, member RAS oncogene family)
- PRELID2 (PRELI domain containing 2)
- RPL23 (ribosomal protein L23)
- RPL26 (ribosomal protein L26)
- RPL19 (ribosomal protein L19)
- GFPT1 (glutamine--fructose-6-phosphate transaminase 1)
- NF1 (neurofibromin 1)
- RTN3 (reticulon 3)
- PDIA3 (protein disulfide isomerase family A member 3)
- ARHGAP32 (Rho GTPase activating protein 32)
- RPL37 (ribosomal protein L37)
- PATJ (PATJ crumbs cell polarity complex component)
- RABGEF1 (RAB guanine nucleotide exchange factor 1)
- CCSER1 (coiled-coil serine rich protein 1)
- SDC4 (syndecan 4)
- DIAPH2 (diaphanous related formin 2)
- SLC7A11 (solute carrier family 7 member 11)
- ERN1 (endoplasmic reticulum to nucleus signaling 1)
- PLAUR (plasminogen activator, urokinase receptor)
- S100A6 (S100 calcium binding protein A6)
- ASNS (asparagine synthetase (glutamine-hydrolyzing))
- PGK1 (phosphoglycerate kinase 1)
- GOLGB1 (golgin B1)
- RPL27A (ribosomal protein L27a)
- S100P (S100 calcium binding protein P)
- ERO1A (endoplasmic reticulum oxidoreductase 1 alpha)
- TMEM65 (transmembrane protein 65)
- ZC3HAV1 (zinc finger CCCH-type containing, antiviral 1)
- KDM3A (lysine demethylase 3A)
- GPRC5A (G protein-coupled receptor class C group 5 member A)
- RPS21 (ribosomal protein S21)
- DGKH (diacylglycerol kinase eta)
- NUFIP2 (nuclear FMR1 interacting protein 2)
- MBD5 (methyl-CpG binding domain protein 5)
- CANX (calnexin)
- ANKHD1 (ankyrin repeat and KH domain containing 1)
- RPS11 (ribosomal protein S11)

Gene list: ETC-206_HT-29
ETC-206 perturbation in HT-29 cell line (Tahoe Therapeutics)
